PPP4C
Homo sapiens, Harmonizome dataset CM4AI KOLF21J CRISPRi Gene Perturbation Atlas

protein phosphatase 4, catalytic subunit.  (NCBI Entrez Gene Database, 5531)

Set type: gene perturbation
Association: gene-gene perturbation associations by differential expression of gene A following perturbation of gene B
Measurement: gene expression by RNA-seq

Increased expression (342):
ZBTB9, ACSF2, E2F2, SLC35A1, SCUBE3, SCNN1G, ST8SIA2, SPIB, SYT13, AK5, SOS1, RGS2, SH3BP1, RELA, SEMA6A, TAC1, FAM110A, MSH4, ZNF665, BCKDHA, DPPA5, PRRG2, WBP1L, MGAT5B, ICAM3,
MMP14, DNMT3A, MVP, FAAH2, CUBN, IFT122, ALDH4A1, OR3A2, AOX1, C19orf53, MAP10, TMT1A, MFAP3L, TMEM35B, SPATA18, PRKG2, ZKSCAN2, ZSCAN9, MANSC1, ADD3, E2F3, UBE2O, ITIH5, TMSB10, DRAXIN,
ZP3, RAB39B, ZNF487, GALK2, ARHGAP17, ENPEP, MVK, TNNI1, CDH6, LSM7, ZNF740, QRICH2, MS4A4A, ADGRE3, RAB9B, DUXB, DMGDH, FAM24B, SYK, THAP9, BTLA, AKR1C1, DIRAS1, CRYL1, KCNRG,
BIRC5, FGFR3, TRPV4, CA3, ADAMTSL2, SLC25A20, SH3RF2, ARRDC2, MYL6B, EHBP1L1, CR2, CRIP1, EFNA1, TNC, STAU1, PLXDC1, GABBR2, OSGIN1, IGLON5, HYAL1, CASP8, PDZD2, SLC25A41, SHISA2, OPRD1,
VSTM2L, NME5, SKOR2, CCL5, DCDC2, BMP8A, PNMA3, DRC10, SND1, SPTAN1, ST6GALNAC4, PANK4, CLDN11, ZIC2, BCAN, APOBEC3G, COMMD3, TFF3, NDC80, ZNF606, ATP4A, MRAP2, AIMP2, DDX47, IQGAP3,
ZNF79, FZR1, SPEGNB, TNS1-AS1, AGA-DT, DRC3, CIMAP3, SPMIP3, NPIPB12, IQANK1, AKR1C8, CFAP206, MPIG6B, GBA1, INKA2, CLBA1, STUM, ABHD18, MYORG, CNGA4, PYROXD1, TRIM68, IRF7, PTPRQ, OR1F1,
PCDHA9, RBM34, TMEM229A, VCAN, PTPRR, TAS2R4, KLHL32, NTRK2, GGCX, TMPRSS11D, GOLGA5, CFAP74, ZNF17, SERTAD1, RAB11FIP1, BEST1, GPR82, MYOCD, ARHGAP12, CASKIN1, SOCS5, NPIPB11, SPDYE17, EGF, MYH11,
TFEB, TIPE3, S1PR3, ZIC1, DSCAML1, CUL5, GAS1, ZNF14, EFCAB3, LIMCH1, XK, MUC12, CUZD1, IL19, IL1A, SEC14L5, PCDH10, GRIN3B, EMILIN3, ZEB1, PTDSS1, FAM168B, KLK5, ILDR2, CHRNA4,
PTPN22, PCDHGA8, PCDHGA5, LOC728743, KCNS1, ARL4A, DSN1, ESYT3, PGS1, NOX3, TIGD2, RCOR2, KLF4, MCAM, TLL1, TBC1D10A, WFDC6, F2RL1, DOCK10, MAB21L3, NDNF, MXRA8, BBOX1, ZNF415, SERPINB9,
BCL3, MRGPRF, GLT8D1, KCNA5, TBKBP1, LAMB2, ADAM11, MAGEH1, EPB41L1, VGF, SLC17A7, SLC17A6, DDIT3, CHMP3, SIDT2, AMER1, INSL3, QPCT, ZC3H12A, EPHA8, ANKRD53, KIFC2, FOXP4, PLAC8, CTSF,
SDR42E2, DAPL1, TMEM185B, IDI2, RILPL2, TMPPE, CEP120, GPHA2, TRIM2, RIBC2, ITGAD, KIF18B, LTBR, PPP4R1, NFE2, IFI27, LCA5L, CREB5, ZNF646, SGMS2, POLM, MMP11, ANGPTL2, KCTD6, CBR3,
PF4V1, COL12A1, ZNF829, PRIMA1, PCDHGA12, TXNDC16, VEGFC, KIF27, LARP4, LRRC61, BFSP1, LMBRD2, TP53TG5, SPX, SCAI, NOS3, RNF39, ZNF268, RTP1, ABCA2, PRDM1, CFAP53, ITPRIPL1, AARS2, MFNG,
LETM2, MAGEB17, VMAC, RORC, HSF5, ELN, CLK1, ACE, AURKC, NPIPB15, BAIAP3, SPTBN4, PDCL2, ACRV1, TMEM132D, CTCFL, IGFBP5, ANKRD30BL, PBXIP1, PRSS51, ECM1, CD82, TESK1, RPP14, FGF18,
USP30, FUT1, C19orf84, SLC7A7, ZNF211, TMIGD3, TBCD, LPAR6, TICAM2, EPO, TSACC, P4HA1, RPL36, LRP12, SMS, PABPC1, ICE2

Decreased expression (224):
DENND4A, JAG1, JADE2, HERPUD1, AP4S1, KCNQ3, DDX59, POLG, RIT1, ZDHHC22, NBAS, PCED1B, RAD51B, ZNF248, FAM171A2, POLR3B, ZNF684, ZPR1, BAG4, RCHY1, RFNG, NINJ1, VIRMA, GPHRA, TMEM266,
NAXD, RBP7, SMPD4, GTPBP8, ZNF559, JPT2, FXR2, TACO1, DONSON, SRC, AUH, ATN1, ZBTB46, NUP205, NDST1, HECW2, RLIM, FBXW5, METRN, SLBP, ABT1, IL27RA, EIF5A2, ZNF808, DOLK,
POFUT1, FXYD7, PHKA1, GTPBP2, SIRT6, SACK1H, METAP1D, EXPH5, CDCA3, FAHD2A, JRK, LRRC75A, RGMB, PRR5L, GANC, SYT2, STPG1, TACC3, ETFDH, RPP38, ICE1, DCAF13, SUSD3, ABCF2, ZNF76,
CEP162, SEZ6, HACL2, TNNI3, TTC39B, BZW1, NXT2, MINDY3, LINC02560, MARCHF11, GPR27, MISFA, TSBP1, DOCK6, MED17, METTL27, TTN, SPTSSA, PABIR1, ARHGAP35, DUSP7, AP1G1, KLK1, NFIL3, POMP,
RAB11FIP5, C11orf71, GPM6A, GPSM1, POP5, TRIP10, PRRT2, PRR14, IDS, SH2B3, FRMD6, FAM3B, FRMD3, TMEM26, NPR1, WDR89, ARHGEF35, KDELR1, MUTYH, LOC124904942, SPOCK3, SLC2A6, NOMO3, GGCT, MYBL2,
PIGF, AKAP1, FIZ1, ZHX3, TBC1D17, NRARP, TDRD12, CAMTA2, HNRNPM, CCDC24, PKIB, NRIP3, THAP1, HEG1, PSMD2, ZNF707, EID2B, STAT6, RHPN1, NSUN4, ZNF8, ZNF7, CLIC6, RFX4, CUEDC1,
PCDH15, CALB1, ZFP41, IFT46, CDC37, DENND2C, DNPH1, FKBP1B, BCLAF1, SCHIP1, CHST6, LSAMP, NCR1, CRKL, HSPBP1, RNF125, TSLIG2, LRRC14, C6orf136, CFAP69, DCTN3, SRSF12, CNBP, CHST3, TTYH1,
MKI67, GALE, DEF8, SLIT1, NXF1, NSG1, PPP1R3F, MKKS, TTC32, GABRG2, DHRS4, CCDC82, FOXO3B, KIF24, DDX20, CDK18, TPCN2, CHD9, XPA, ZNF264, TTC17, ANGEL1, CCDC167, SLC27A6, KANK3,
NDOR1, MGST3, TMEM52, AJAP1, CHAC2, ALDH1L2, NBPF9, SH2D3A, FBXL3, KCNH2, CELSR2, KIF26A, DDX39B, PAQR8, ARHGEF2, GALNT14, NUP54, PPM1G, CARNMT1, QSOX1, GRIK2, LARP1B, TRIP11, AQR
